# quercetin DB04216 mouse GSE4262 sample 3430

Organism: Mus musculus
Source: Enrichr library Drug Perturbations from GEO
Set type: genes differentially expressed after treatment with a drug or compound
Resource: http://www.ncbi.nlm.nih.gov/geo/

Up-regulated or higher (288):
1200015M12Rik, 2010003K11Rik, Aass, Abca8a, Abhd1, Acnat2, Acox2, Adgre1, Adgre5, Agxt, AIM1, Akr1d1, Aldh6a1, Amdhd1, Ankrd46, Arg1, Asl, Atf5, Atp4b, B3gnt3, Baat, Bacc1, Batf3, BC089597, Bhlhe23,
Bhmt2, Birc5, Blcap, Bmp6, C1rb, C8a, Camk1d, Casp4, Cat, Catsper2, Cd163, Cd1d1, Cd48, Cd53, Cd84, Cdh1, Cdip1, Cdk11b, Cdkn1a, Cdo1, Ces1g, Cfap68, Cfh, Chac2, Chga,
Cibar1, Cldn1, Cldn4, Clint1, Clpx, Cox20, Crlf3, Crot, Crygb, Cstf2t, Cth, Ctla2a, Ctsc, Ctsl, Cybb, Cyp2b10, Cyp2c37, Cyp2c39, Cyp2d10, Cyp3a13, Cyp3a41b, Cyp4f15, Cyp7a1, Cyp8b1, D18ERTD232E,
Dcaf8, Defa15, Defa31, Dennd2b, Dmkn, Dnase1, Dph6, Eef1e1, Ehhadh, Ei24, Elovl3, Elovl5, Etfrf1, F11, F12, F13b, F9, Fam193b, Fam3d, Fbxo21, Fcer1a, Fcgr2b, Fgf1, Fgf2, Fgfbp1,
Fpgs, Ftcd, G0s2, G6pc1, Gas5, Gatm, Gfra1, Gja3, Gldc, Gm13999, Gm16136, GM19491, GM20253, Gm7536, Got1, Gpc1, Gzma, H1f2, Hal, Hamp, Havcr1, Hdhd3, Hebp1, Heph, Hoxa1,
Hsd17b10, Hsd3b7, Hsp90b1, Hspa5, Iah1, Ido2, Ifi27l2b, Ift70b, Igsf9, Inca1, Inpp5b, Insig2, Itga7, Ivns1abp, Jchain, Jup, Kcnq1, Kdm2b, Kmo, Krt10, L1cam, Lama3, Lcat, Leap2, Lgals3,
Lgals8, Lgals9, Llgl2, Lppos, Lypla1, Lyz1, Lyz2, Mad2l2, Marco, Mat1a, Mgarp, Mgmt, Mme, Mpc1, Mpdz, Mrc1, Ms4a7, Mst1r, Mtap, Mtarc1, Mterf3, Mthfsl, Mybph, Nmi, Nat8f2,
Nav2, Ncapd2, Ndufaf7, Neat1, Nit1, Nkx6-1, Nnmt, Notum, Nr1h4, Nt5dc3, Oas1h, Obp2a, Oc90, Omd, Id3, Pafah1b3, Pdcd4, Pgc, Pik3c2g, Pisd-ps3, Pkm, Plbd1, Plekha7, Plekhh3, Plgrkt,
Plxnc1, Ppp1r3c, Prap1, Prodh, Prox1, Proz, Prpf40b, Prps1, Psg23, Psmd6, Ptk6, Ptpn6, Ptprc, Pygl, Qprt, Rad23b, Rbbp9, Rbm3, Rbp1, Retreg1, Rhno1, Rida, Rpap3, S100a10, Sds,
Sbp, Scara5, Scarb1, Sco2, Sdc4, Sdr42e1, Sec14l4, Sec16b, Septin10, Serpina1b, Serpina3m, Sfn, Sgk1, Shmt1, Slc25a15, Slc30a2, Slc35b3, Slc38a4, Slc39a8, Slc45a3, Slc6a20a, Slc7a2, Smad9, Spg21, Spns2,
Srgn, Srrm2, Suclg1, Sugct, Sult1d1, Sult5a1, Suox, Taf1c, Taf9-ps, Tamm41, Tango2, Tas1r1, TAZ, Tenm3, Tgfb3, Thumpd1, Tiaf2, Timd2, Tmcc3, Tmem250, Tmt1a2, Tomm40l, Trim2, Trim30d, Tspan12,
Ttc36, Ttc39c, Ttc5, Ttpa, Tubb2a, Tyw5, Ube2e1, Ubr3, Unc13b, Vps50, Vsig4, Zfp386, Zmat5

Down-regulated or lower (312):
Cebpg, Thbd, Ralgapa1, Pdk4, Usp2, Ptp4a1, Peli2, Bag6, Cdc25a, Me1, Parp16, Ctse, Slc12a8, Il1rl2, Tnnt3, Fkbp4, Socs2, Nudt7, Slc38a2, Naip1, Cyp51, Ugt2b37, Nmrk1, Zkscan1, Sprr1a,
Dusp1, Pik3c2a, Gstm3, Junb, Lgals1, Tmprss4, Gcnt3, Gps2, Il2, Ctrl, Mbl2, Gzmb, Cpb1, Nup93, Rhod, Clmb, Mcl1, Serpina6, Slco1a4, Klhl21, Xdh, Msmo1, Rpia, Ifna2, H2-Eb1,
Cxcl1, Slc17a2, Ifna1, Ubc, Foxq1, Gsta4, Dbh, Fhdc1, Mfhas1, Zbtb20, H4c2, Otud7b, Plcg2, Hsd3b2, Asns, Pfkfb3, Trafd1, Gpr50, Clec2h, Myoz2, Pgd, Onecut1, Ccl27al, Atg2b, Nanos1,
Psmb9, Acot3, Zg16, Anxa13, Keg1, Prom1, Atp2a1, Reg1, Myo1d, P4ha1, Krt88, Gzmk, Reg3g, Wnt2b, Vegfb, Sct, Sycn, Stard4, Scd1, Rab27b, Cyp2d12, Pawr, Rgs10, Moxd1, Plk3,
Noct, Inmt, Ak4, Tkt, Pnliprp1, Prss3b, Dusp6, Ahsa2, Aox1, Cks1b, Foxb2, Pfkp, Hmox1, Tmem243, Vdr, Hsph1, Cela3b, Slc3a1, Ube2c, Pcp4l1, Bhlhe40, Rnf19b, Ifrd1, Gnb5, Med21,
Fgfrl1, E2f8, Gabrb1, Pvalb, Nrep, Cyb5b, Fcgbp, Dct, Csad, Osgep, Adcy6, Dennd11, Ugdh, Tpcn2, Pm20d1, Ca3, Slc16a3, Rbpms2, C9orf72, Hspb1, Tspan4, Lyar, Cd79b, Mms22l, Ush1c,
Zc3h12c, Muc5ac, Gml2, Gas2, Kdg4, Enpp2, Snx20, Prxl2b, Dsp, Hes6, Maff, Zrsr2-ps1, Kcns1, Slc25a33, Inhbc, Hsd3b5, H2-M10.1, Cish, Psip1, Efhd2, Tuba1b, Nsdhl, Gck, Apcs, Dnajb4,
Ctps1, Deptor, Tnnc2, Ccdc186, Hsp90aa1, Slc22a23, Try5, Cyp2a5, Adh4, Wfdc2, Cacng2, Dipk2a, Tuba3a, Stip1, Stbd1, Hacd1, Lmo7, Sqle, Cox7a1, Myc, Tgif2, Fbxo33, Tdp2, Alas1, Plin4,
Fabp5, Igfbp3, Helz2, Nsun4, Rpl37, Bdkrb1, Klf4, Rab30, Ercc3, Ppm1m, GM6453, Pllp, Abhd11os, Prdm9, Bard1, Cela2a, Per1, Rnf186, Amy2a4, Hspa1a, Klf2, Tsku, Mcpt-ps1, Egr1, Fdps,
Pmp22, Trp53inp1, Eif4a3, Ctrb1, Glyat, Capn12, Slc7a9, Cebpb, Anxa3, Arfgap3, Tgm3, Matn4, Ptrh1, Ugt2b38, Cenpv, Batf, Sult2b1, Clec7a, Spp1, Lmbr1l, Mbd3, Pttg1, Herpud1, Srebf1, Idi1,
Nln, Gsta1, Gdf15, Fos, BC021614, Mt2, Gatb, Rbm38, Cdc42ep5, Casp1, Nampt, Osgin1, Pim2, Slc25a30, Cdc27, Hexa, Ylpm1, Etfbkmt, Cyp4f14, Lpin2, Mpp4, Pla2g6, Tyw1, Cnot12, Rgs16,
Nat8f1, Qpct, Zbp1, Ifrd2, Bst2, Inpp1, Nans, Jun, Dnajb1, Lysmd3, Dbp, Slc6a4, 2700079J08Rik, Gm7334, Pls1, Cda, Gclc, Rbp2, Hmgcs1, Ihh, Phgr1, Acta1, Rhebl1, Tob1, Gadd45g,
Hspa1b, Tmc4, Hcst, Mt1, Amd1, Pdk3, Lce1b, Eeig1, Cd248, Slc22a30, Upp1, Lpin1

Study: GSE4262
